autism spectrum disorder DOID-0060041 human GSE25507 sample 1032
Homo sapiens, Enrichr library Disease Perturbations from GEO

Study: GSE25507
Set type: genes differentially expressed in disease samples or models against controls
Resource: http://www.ncbi.nlm.nih.gov/geo/

Up-regulated or higher (253):
ABHD17A, ACADVL, ACTB, ACTG1, ADGRG1, ADM, AGTRAP, ALOX5, APOBEC3B, ARHGAP45, ARHGAP9, ARPC1B, ARPC2, ARPC3, ARRB2, ATG16L2, ATP6V0C, B2M, BANF1, BASP1, BLOC1S5, BTG1, BTN3A1, BTN3A2, C16orf54,
C5AR1, CAT, CCL4, CCL5, CD3G, CD74, CD9, CD99, CDA, CDC25B, CDK5RAP3, CEBPA, CEBPB, CFL1, CHCHD2, CHURC1, CIB1, CLIC3, COL18A1, CSF2RB, CST7, CTSW, CX3CR1, CXCR2, CYAT1,
DCAF6, DDX24, DENND2D, EEF1A1, EEF1A1P9, EIF4H, EOMES, EPSTI1, EVL, F8A1, FBXL5, FCGR3B, FCMR, FCN1, FCRL3, FGFBP2, FGR, FTH1P5, GAPDH, GBP1, GBP2, GBP5, GCA, GIMAP4, GIMAP7,
GNG10, GNLY, GZMA, GZMK, H2BC12, H2BC12L, H3P6, H4C3, HBA1, HBB, HCAR3, HK3, HLA-A, HLA-B, HLA-C, HLA-DPA1, HLA-DQB1, HLA-DRA, HLA-DRB5, HLA-E, HLA-F, HLA-G, HLA-J, HMGN1, HNRNPA1P10,
HSP90AA1, HSPA1A, HSPA6, HSPA8, IER2, IFI16, IGHG2, IGHG3, IGHV2-70, IGHV3-23, IGHV4-31, IGK, IGKV1-5, IGKV1OR2-108, IGKV3D-15, IGKV4-1, IGLJ3, IGLV1-36, IGLV2-11, IGLV2-23, IGLV4-60, IGSF6, IL18RAP, IL1B, IL2RB,
IL2RG, IRF9, ITGAL, ITGB2-AS1, ITM2B, JAML, JCHAIN, JUND, KLRF1, KRT23, LAPTM5, LASP1, LBR, LCK, LINC01002, LOC100133583, LOC100510495, LOC652493, LOC728825, LPCAT1, LSP1, LYN, LYZ, MALAT1, MBP,
MIR1244-3, MKNK2, MLIP, MNDA, MSN, MT-ND2, MT-ND3, MT-ND4, MYL12A, MZB1, NAMPT, NCOA4, NFE2, NFKBIA, NKG7, NLRC5, NXF1, OAS1, OAZ1, ORM1, PABPC3, PARK7, PFN1, PGAM1, PGGHG,
PI3, PLAAT4, PLAC8, PLEKHO1, PNRC1, PPIB, PPT1, PRF1, PSMB10, PSMB8, PSMB9, PSME2, PTMA, PTMAP5, PTPRC, RAB24, RAB27A, RAC2, RGS19, RGS2, RNASET2, RPL27, RPL30, RPL34, RPL39,
RPL8, RPS16, RPS20, RPS25, RPS8, RUNX3, S100A11, S100A12, S100A8, S100A9, SDCBP, SDF2L1, SECTM1, SELL, SF3B1, SH3BGRL, SHKBP1, SIGLEC10, SLC12A7, SLC25A5, SPON2, SRGN, SRRM2, SUN2, TAP1,
TAPBP, TARP, TBC1D10C, TBX21, TCIRG1, THRAP3, TLE5, TMSB4X, TNFAIP3, TPT1, TRIM22, TSPO, TXNIP, TYMP, UBB, UBE2D1, UBN1, UCP2, VASP, WARS1, WAS, XCL2, YBX1, YPEL3, ZAP70,
ZNF266, ZNF641, ZYX

Down-regulated or lower (347):
SEC11A, CFD, TBC1D14, PRPF8, EMP3, PAG1, UQCRQ, GABARAP, RPS4Y1, EEF1G, UBL5, CHMP3, IRF2BPL, PDCD10, SORL1, CERK, FCGRT, SELPLG, SUMO2, RPL29, S100P, FBL, TPST2, ATRAID, COX6C,
EEF2, NBPF14, OST4, WBP1L, TALDO1, ALOX5AP, NDUFA11, GMFG, UBE4A, RPL36AL, AMPD2, TREM1, ELOB, MFSD1, PPBP, RASSF2, TGFBI, NELL2, ISG15, PSMA6, CXCL8, ADGRE5, DYNLL1, IMPA2, RPS7,
ATP5MJ, APLP2, CTDSP2, RFLNB, CNBP, APOBR, CLEC4E, POLR2J, SUSD6, HMOX1, TGFBR2, MMP9, TMEM176A, NDUFA1, TMEM258, IL1R2, GAS5, HSD17B11, EEF1D, MPEG1, RPL17, NAGK, GNG11, LILRA2, IFIT3,
USP3, R3HDM4, CXCR4, ANKRD13A, TNFRSF1A, FXYD5, LAMTOR4, TLR2, PYCARD, IFITM1, CYP27A1, XPO6, FAU, LAMTOR1, CD52, UFD1, PSAP, RPL23A, RPL14, SNHG6, KDM3B, RPLP0, RPL13A, HEXB, CTSA,
UXT, RPL7A, SPARC, BLOC1S2, RPS18, UQCR10, RPL22, SHOC2, ERO1A, ZNF185, JTB, TMEM167A, MYADM, NDUFA12, RPL18AP3, UBC, ARHGAP15, MXI1, LYL1, RIPOR2, NDUFB11, RPL11, PTENP1, SNN, CD93,
MRPL53, CMTM2, RPS2, ISG20, YPEL5, RPL24, RPL15, CCDC28A, S100A4, TPD52L2, LGALS2, ADA2, UQCRB, BTNL8, TMEM176B, FCGR2B, ZNF467, LTF, MIR4435-2HG, MAL, ZNFX1, RNF145, LGALS1, TBCA, COX7C,
CFP, NBPF15, SYNE3, CCR3, SLIRP, SNHG8, COX5B, RPL18, TRMT112, H2AC6, AIF1, LY86, WDR83OS, CTSH, NUP214, ELAPOR1, CD37, LOC100996286, VNN2, NINJ1, EIF3E, TRANK1, RNASE2, RPS17, REEP5,
LTA4H, SF3B6, TSTD1, IL7R, IGF2R, HIGD2A, ICAM3, TCL1A, ALDOA, RPLP2, TUBB1, HINT1, LEPROTL1, TOMM6, CHST15, LAPTM4A, IFI30, NBPF9, RBX1, FKBP5, IRS2, MX1, VCL, KCNJ15, RPL13,
SEC61G, HLA-DQA1, CA2, RPS9, C4BPA, EEF1B2, RPL36A, CCND3, TYROBP, TMBIM6, TSC22D3, NCF1C, RPL32, CAP1, COX8A, TMA7, SHLD2, CD14, ITGA5, SNRPD2, RPL35, H2AC19, RPS4X, C19orf53, CNN2,
ZFAS1, SH3BGRL3, RPS11, UBA52, RPLP0P6, TSG101, PLEKHO2, VPS28, SMIM26, GRN, ITK, ATP6V1A, HLA-DRB4, UQCRH, TOMM7, CCR1, C12orf57, RPL10A, TMEM123, BEX3, GPX4, FPR1, RPS15, CIAO2A, PFDN5,
TPRG1L, PPP1CC, ANXA11, ERP29, EIF3H, NRGN, MGAM, NPTN, RPS14P3, CST3, H2AZ1, VAMP8, TMEM164, S100A6, POLR2G, THEMIS2, PTGDS, RGS18, TMSB10, RPL23, H3C10, FCER1G, IRF8, CHMP2A, IFITM3,
COX4I1, ATP5MK, TUBA1C, RPS29, RPL12, RPL35A, DEFA3, ATP5PD, LDHB, NOSIP, TMEM140, NDUFB1, SNRPG, MRFAP1, TRBC1, RNASE6, MSRB1, NCF1, CD8A, RPS19, TUBA4A, VCAN, NDUFS5, SLC38A2, RPL3,
KANSL1-AS1, COX7A2, RPS5, MT2A, ATP6V0B, MAST3, DPEP2, IFI6, MME, NOP58, RPL36, SEMA4D, NPC2, ACTN1, EPB41L4A-AS1, PECAM1, IFITM2, MPPE1, MAN2B1, F13A1, MX2, COXFA4, MYH9, GPX1, CSF3R,
RACK1, NOP10, FOS, TIMP1, PRKAR2B, PRDX6, RSAD2, PET100, ITGB2, CLC, COX6B1, COTL1, CORO1C, RPL41, PF4, RPS21, TIMP2, CD3D, IFIT1, ATP5MG, TNFAIP8, LCP1
